Organism: Homo sapiens
Source: Enrichr library LINCS L1000 Chem Pert
Set type: genes differentially expressed after treatment with a drug or compound
Resource: https://clue.io/

Up-regulated or higher (35):
AKR1B1, ALDH3A1, ALDOA, ALG12, ALX3, ARIH1, ASGR2, ASIC2, BBIP1, BDH2, BIN1, BMP7, CDC40, CLEC1B, CPN2, CTBS, EDA2R, EN2, FOXN3, H2BC8, HNRNPAB, HTR5A, IL16, JPT2, MAGOHB,
NASP, NR0B1, NR0B2, OTUB1, PGGT1B, PMM2, POLD4, SH3BP5, SLC14A2, XBP1

Down-regulated or lower (77):
AKT1, ZPBP, TRIM13, ZNF862, PHC1, ASCL1, CACTIN, MMP1, ATXN10, ZNHIT2, C1orf56, ZNF787, RAB27A, ATP6V0E1, AJAP1, CYP2D6, CYP2A7, ZNHIT3, WIPF2, CRK, CDK16, ILK, ZNF79, GABBR1, ZSCAN12,
CAND1, DKC1, ACADL, ENPP1, NRG1, ADGRB3, CDKN2D, HNRNPD, ACO2, EMX1, ABCA5, INHBE, COL10A1, COL11A1, PUF60, SNX6, ZSCAN16, CDC14B, TPI1, ZNHIT6, C6orf62, HLA-DRA, ZYX, IGFALS, ARHGAP35,
DHRS2, CHIC2, CHST7, BRD3OS, APOA1, ZRSR2, CAPNS1, CACNA1I, ADH5, SMC4, DCTN5, C2orf72, CALM1, BABAM2, BICC1, ZZEF1, TMEM230, ZNF783, OGDH, AVEN, CASP10, CEP135, RPL39L, APMAP, COL16A1,
ELK1, PAF1

Gene set: CPC003 HCC515 24H-ssr 69071-10.0
